Organism: Rattus norvegicus
Source: Enrichr library DrugMatrix
Set type: genes differentially expressed in rat or human cells and tissues after a compound
Resource: https://ntp.niehs.nih.gov/drugmatrix/

Up-regulated or higher (256):
Tcp1, Mtdh, Cxxc5, Secisbp2l, Usp7, Trappc5, Lrp6, Thada, Maf, Capn15, Ppp3ca, Pcmtd2, Slc4a4, Sgcb, Hspa5, Timm23, Atrx, Hand1, Paics, Abcc1, Dusp7, Cldnd1, Mpp1, Txnip, Pdlim5,
Slc25a30, Mef2a, Anp32a, Synj2, Hibadh, Akap1, Ahdc1, Cd47, Abi1, Spop, Clcn1, Myo9b, Cpne3, Ehd4, Tcf4, Hip1, Erg, Pecr, Cdc42, Fth1, Rnf166, Slc25a4, Gatad2a, Mgat3, Tsen34,
Tob2, Psma6, Tsn, Trio, Fitm2, Foxa3, Dusp2, Stat3, Copz1, Aifm1, Asxl1, Canx, Rabl6, Ppp4r3a, Rgs4, Rbm25l1, Rpl6, Hrg, Zdhhc20, Dst, Pdia3, Igfbp5, Serpini2, Dapk1, Casq2,
Hacd2, Rai14, Bzw1, Gda, Stt3b, Src, Nfib, Bach1, Nptxr, Atp6v1a, Tacr1, Cacna2d1, Kcnt1, Hadh, Irf2bpl, Lman1, Bmpr2, Med1, Wdr37, Prkar2a, Sc5d, Mrps5, Cbx6, Pts, Msl2,
Nrep, Tmem263, Myadml2, Cnot7, Magt1, Gsta2, Arhgef12, Cdc50a, Pdp1, Fam162a, Cblb, Postn, Eif3a, Pum1, Adora3, Rbbp7, Loxl2, Tor1aip1, Nf1, Klf6, Slc7a9, Inhbe, Hipk2, Efr3a, Cdh13,
Glod5, Egln1, Papola, Plaa, Qki, Galnt2, Nt5e, Nexn, Mrps7, Faap24, Efnb3, Ppargc1a, Sertad2, Ube2b, Pdk4, Tnf, Chd7, Popdc2, Abcc4, Rtn4, Tns1, Mrpl43, Srrm2, Rgs5, Usp2,
Fbn1, Ghdc, Ccnt2, Fhl1, Scn4a, Fez2, Ccdc86, Marcks, Dyrk2, Smad5, Gpr21, Psma4, Zbtb7a, Stard7, PMF31, Chst10, Sdhd, Xab2, Il6st, Sars1, Clic2, Psmd4, Add3, Isg20l1, Ppp2r5e,
Cpd, Ints13, Inpp4b, Pld2, Nlgn2, Klf9, Rab12, Ddx24, Cisd2, Prkaa2, Banf1, Csde1, Adipor2, Zcchc7, Npm1, Fads3, Klf7, Mtmr9, Fyttd1, Acsl1, Tsc22d4, Sert1, Rab8b, Mxd4, Pabir1,
Perp, Ube2g1, Hmga2, Wbp1l, Msi2, Rpp14, Mrpl18, Hectd1, Fhl2, Dlc1, Desi2, Rxrg, Map3k12, Palm2akap2, Txlnb, Snw1, Kmt5a, Itgb1, Jmjd1c, Get4, Gpnmb, Ttn, Camk2g, Tnni3, Mylk3,
Vps51, Plpp3, Gpatch8, Lamp2, Gldc, Baat, Tmem222, Trrap, Ybx1, P4ha1, Oxr1, Mrpl45, Cdk19, Pxmp4, Ldb3, Cavin1, Kdm5b, Hccs, Scn7a, Dnajb9, Kcnk3, S100a4, Mmp2, Tmed9, Gnao1,
Phlda1, Gja1, Rcor1, Alcam, Atp2b1, Ddx6

Down-regulated or lower (343):
Acaa2, Acadl, Acadm, Acads, Acadvl, Acta1, Acta2, Actn2, Adamtsl4, Adprhl1, Agrn, Akr1a1, Akr1b1, Akt1, Alpk3, Amfr, Anapc5, Anxa5, Ap1s2, Apoo, Araf, Arhgap21, Arid2, Atp1b1, Atp5f1a,
Atp5f1d, Atp5mc1, Atp5mc2, Atp5mc3, Atp5mf, Atp5pb, Atp5po, Bag3, Bckdhb, Bola1, Bola3, Bri3, Bsg, Btbd1, Btg2, C1qb, C1qbp, C1qc, C20h6orf136, Ca14, Calm3, Cav1, Ccdc80, Ccn2, Ccng1,
Ccni, Cd74, Chchd3, Churc1, Cidea, Cisd1, Ckm, Clpp, Clu, Cmbl, Coa5, Cog2, Col4a1, Col4a5, Cops4, Cops9, Coq10a, Coq7, Cox14, Cox18, Cox5a, Cox6a2, Cox7a2l, Cox7b, Cox8b,
Cpt1b, Cpt2, Crat, Cryab, Cs, Ctbp1, Ctdsp1, Cuta, Cycs, Degs1, Dennd5a, Depp1, Dhrs7c, Dlgap2, Dnajc15, Dnpep, Doc2g, Dram2, Dsp, Dusp3, Echs1, Eci3, Eef2, Ehd2, Eif3h,
Eif4a1, Eln, Esam, Fabp4, Fam89b, Fbxw5, Fitm1, Flna, Fmc1, Folr1, Fos, Fundc1, Git1, Gnb1, Gpc1, Gpx3, Gstp1, Guk1, Habp4, Hbs1l, Hcfc1r1, Hhatl, Hopx, Hprt1, Hrc,
Hsbp1, Hspa8, Hspb6, Hspb7, Hspb8, Hspe1, Htra1, Ibsp, Icam1, Icam2, Idh3g, Ifngr1, Immt, Itpa, Ivd, Kat2b, Kcna2, Kdelr1, Kgd4, Kiaa1191, Pnp, Lamb1, Lamp1, Lamtor1, Laptm4b,
Ldha, Ldhb, Lmcd1, Lmod2, LOC100910973, LOC685548, LOC690109, Ltap1, Ltbp4, Luc7l2, Maf1, Mavs, Mbd3, Mcrip2, Mdh2, Mfap5, Mfge8, Mfn2, Mgp, Micos10, Mif, Mlip, Mmp15, Mmrn2, Mpc1,
Mrpl15, Mrpl16, Mrpl17, Mrpl28, Mrps16, Mrps23, Mrps24, Mrps33, Mrps35, Mybpc3, Myh9, Myl3, Nap1l4, Naxe, Ndufa10l1, Ndufa3, Ndufa5, Ndufaf8, Ndufb10, Ndufb11, Ndufb5, Ndufb8, Ndufs2, Ndufs7, Ndufv2,
Nedd4, Nedd8, Nek7, Nme2, Nnt, Nr0b2, Ntmt1, Nudt3, Obscn, Ola1, Oxa1l, Pccb, Pck1, Pde4dip, Pdk1, Pdk2, Pdlim1, Pdlim3, Penk, Pgam1, Pgk1, Phldb1, Phospho1, Pitpnb, Pkig,
Plcg1, Plec, Plpp7, Pnpla2, Pnrc2, Ppif, Ppp1cb, Prdx1, Prdx2, Prph, Psma5, Psmb3, Psmb7, Psmc4, Psme1, Ptgis, Ptpn11, Pttg1ip, Rab11b, Rack1, Ramp2, Rangrf, Rarres2, Rbis, Rbm39,
RGD1561181, Rhoa, Rmnd5a, Rnase4, Rnasek, Rnf10, Rnf7, Rpl10, Rpl10a, Rpl12, Rpl23, Rpl29, Rpl32, Rpl39, Rps10, Rps11, Rps15, Rps17, Rps20, Rps3a, Rps6, Rps8, RT1-Da, Rtl8a, S100a1,
Samm50, Scn1b, Sdhb, Sec31a, Selenop, Selenow, Serf2, Serpina3c, Serping1, Sesn1, Sgta, Shank3, Slc12a7, Slc25a3, Slc4a3, Slc7a1, Sln, Smim7, Smpd1, Snx3, Sod1, Sorbs1, Sox18, Sparc, Sparcl1,
Spink8, Sptbn1, Sub1, Tcea3, Tgm2, Timm10, Tle5, Tln1, Tm9sf2, Tmem126a, Tmem134, Tmem256, Tmem38a, Tmem82, Tnfrsf12a, Tnfsf12, Tnni3k, Tomm22, Tpbg, Tpm1, Tpt1, Trappc2l, Trim28, Tspan3, Tuba1b,
Tubb4b, Ubqln4, Ugp2, Uqcrc2, Urod, Use1, Vdac2, Vegfa, Vegfb, Vim, Vps29, Wdr1, Wdr13, Xirp1, Ywhah, Zfand6, Zfp330, Zfp36

Gene list: Isoprenaline-15 mg/kg in Saline-Rat-Heart-1d
